OE-50-VB46_0.01uM
Homo sapiens, Harmonizome dataset NIBR DRUG-seq U2OS MoA Box Gene Expression Profiles

Dose=0.01uM, 4-hydroxy7-(1-hydroxy-2-{2-[4-(4-phenyl-butoxy)-phenyl]-ethylamino}-ethyl)-3H-benzothiazol-2-one, beta2-Adrenoceptor Agonists targeting ADRB2 (Novartis, 9805095)

Link: https://pubchem.ncbi.nlm.nih.gov/compound/9805095
Set type: drug perturbation
Association: gene-drug perturbation associations by differential expression of gene following drug perturbation
Measurement: gene expression by RNA-seq

Increased expression (4):
FKBP1A, MYL6, PPDPF, NAA10

Decreased expression (2):
- MICU1 (mitochondrial calcium uptake 1)
- LRRC8A (leucine rich repeat containing 8 VRAC subunit A)
